Gene set: PDGFRL
Species: Homo sapiens
Database: Harmonizome dataset LINCS L1000 CMAP CRISPR Knockout Consensus Signatures
Description: platelet derived growth factor receptor like (NCBI Entrez Gene Database, 5157)
Link: https://ncbi.nlm.nih.gov/gene/5157
Set type: gene perturbation
Association: gene-gene associations by differential expression of gene A following perturbation of gene B
Measurement: gene expression by L1000 assay

Increased expression (250):
ID1, FGFR3, MAP7, IDH2, FASN, NNMT, UBR7, GRIA2, PBX1, SCGB2A1, HADHA, S100A8, HEY1, TNNT1, POLE2, ARID4A, MNAT1, KIF20A, NDRG2, EEF1A2, DLGAP5, BIRC5, PLK1, TMT1A, CRIP2,
OIP5, SLC2A4RG, WFS1, KRT5, TMSB15A, UGT2B28, PXMP2, SERPINA1, LAMP5, CDKN2C, ITM2A, DGKZ, PRIM1, NELFCD, IL20RA, DLK1, KRT23, CYBA, GYG1, MYBL1, NTRK2, SLC25A15, SKP2, TDP1, FOXM1,
CEP15, SUB1, ITGAE, MB, UCP2, NETO2, THYN1, ZW10, AMH, THAP12, AQP4, CST3, ELOVL6, CCNB2, CCNA2, PSRC1, TRIP13, PROM1, FXYD6, MAP3K5, GINS2, SORBS3, ALCAM, LYZ, CD302,
NEBL, FANCL, TCEAL1, MPZL2, SERPINA6, SMC1A, MEIS2, PLPP2, FZD10, CDC7, OLFM1, ICMT, RFC3, ANOS1, PRKD3, ANXA6, KIF15, S100P, KRT7, COG2, GGH, HMGB3, DCXR, MANSC1, GINS1,
CDC25B, NTS, ADAT1, LAMA5, H1-10, DBF4, RBM8A, ASRGL1, NPTX2, PTPN3, FLOT2, ELAPOR1, AURKA, SPCS3, NRGN, MEIS1, PRC1, KIF14, ASPM, GNAS, KLHDC3, SRGN, NES, BTBD3, PURA,
HSDL2, SEPHS1, HMMR, STK10, SEPTIN7, CES1, PDLIM3, RAB40B, SUMO3, AKAP7, KIF4A, SOSTDC1, PRR7, RLIG1, SLC35E2B, PPA2, SDC1, SPC25, S100A2, TARDBP, NCAPD3, HMGCS2, TACSTD2, NME4, SLC37A4,
UBE2C, GPHN, VOPP1, FAM3C, ARB2A, CDCA3, KIF18B, CDCA4, MCM2, NCALD, SH3YL1, PLTP, SCGB1D2, PODXL, TFF3, NEK2, TAGLN2, MECOM, PCSK6, EXOSC8, RTN2, HPF1, OBSL1, CNNM3, FBXO5,
XYLT1, FBP1, FXYD3, SLC27A2, CENPB, C4BPA, TLE1, MACROD1, TMEM231, TRPS1, MAD2L1, SEC14L1, SDC2, RNASEH2A, LAPTM4B, TRMT5, PRKAR2A, NUCKS1, CENPX, POLA2, MTHFD1, BUB1, RAD51, PAX6, RPA3,
TSEN2, GPM6A, IFT46, UNG, EMP2, TCFL5, NUSAP1, SDF4, AKR7A2, MPHOSPH9, RUVBL1, GNB1, HNRNPD, ESR1, TMEM109, MCM6, PFKL, TSPAN13, FKTN, RMI1, CTSW, SIVA1, DCPS, DDX46, PBK,
ATP2A2, LYPD3, PPARG, USP7, TPBG, RPIA, ANP32A, MUC16, VBP1, OLFM4, SYNGR2, TYROBP, SYNE2, ITGB3BP, KLHL23, GATM, CA3, KRT19, NFASC, BLTP2, TP63, PTDSS1, HOXA10, IGFBP2, SH2B2

Decreased expression (249):
TUBB2A, ATF3, IFI44L, MX1, IFI27, EGR1, TRIM22, IFI44, IFI6, IFIT1, SERPINB2, GADD45A, PMAIP1, COL11A1, ISG15, HMOX1, CHAC1, ASS1, TFPI2, ISG20, IFIT3, RSAD2, CDKN1A, LGALS3BP, SLC16A1,
UCHL1, CLEC2B, EMP1, MX2, DDIT3, H2AC6, CITED2, NVL, USP18, CRYAB, RBM47, UBE2L6, RCBTB2, GPRC5A, IRS2, CTSZ, GCNT3, GLRX, OAS1, NEAT1, SAMD9, CCL20, PPP1R15A, CXCL11, OAS2,
IFIH1, LIF, BIK, KLF6, CXCL3, GABARAPL1, AKAP12, FOSL2, IGFBP6, LPAR6, MVP, UPP1, AIM2, HERC6, CD55, SULT1C2, FN1, SAT1, RIGI, TNFRSF10B, TNFAIP8, CXCL10, TSPAN8, TUBB2B, SEMA3B,
PMM2, HSPA6, SFRP4, IFIT2, GULP1, EIF1AY, PGGHG, COL5A2, ECM1, SP100, KCTD12, CEACAM1, SCG5, CMAHP, REG1A, CASP10, DUSP5, CALCA, TNFSF4, PTP4A1, COL15A1, TOX3, XAF1, EGR2, DNAJA1,
HSPE1, MBNL2, H2BC5, RTP4, VGLL4, TIPARP, H1-2, CTH, PDZK1IP1, RELB, OSBPL10, ANKRD10, PLAAT3, CCN3, GLS, IL6, TNFSF10, RIOK3, RTCA, CCNG2, OASL, ABHD4, DNAJB2, LY96, MXRA5,
CXCL13, DPP4, P4HA2, PALLD, RAB8B, IGFBP5, ITCH, CHIC2, H2BC21, EGFL6, HSPA12A, FRS2, TRIP12, C21orf91, BST2, NEU1, BIRC3, IRF7, POSTN, OPTN, CFB, PLAU, TMEM140, STC1, CDH17,
ARHGEF2, ATF4, SLC3A2, HSPB1, MFAP5, CTSK, ANKRD11, ZMAT3, EPB41L3, C1GALT1, BTG2, CTSL, SLC7A11, RPS27L, CDC50A, FAM117A, FOS, ADM, MMD, GEM, CXCL8, SCEL, LRRFIP1, FADS3, TLR4,
C1S, CEBPG, CCL8, ZBED2, YBX3, THBS2, IFIT5, NR4A2, SRPX, SERINC1, LYPD1, IFRD1, DSP, TMC5, SP110, PRSS23, TIMP3, AOC1, HERC5, SEMA3A, ALDH1A3, NPC1, EIF5B, RAB9A, SPINK1,
AFF1, RARRES2, DNAJB9, TGIF1, TMEM135, MAL, VEGFC, ASNS, BCL10, IL1RN, LAMA4, ATP6V0E1, ZFP36, NGFR, SQSTM1, MIR22HG, OGA, FHL2, RRAGC, KDM5B, LGALS8, TENT5A, ERCC5, DHRS9, TFDP2,
MPZ, DDX42, CEMIP, MAP1LC3B, NKX2-1, AHCYL2, OSBPL9, SERPINE1, ADAMTS1, CXCL2, GATA6, PEG10, HBEGF, TNFRSF12A, NEFM, PARP12, FMOD, SLC12A8, NAT1, JUNB, KLK10, HMGCS1, GPATCH2, LRRC15
